# CRCGN015_HEPG2_48H:E02

Organism: Homo sapiens
Source: Harmonizome dataset Carcinogenome Chemical Perturbation Carcinogenicity Signatures
Set type: small molecule perturbation
Association: gene-small molecule perturbation associations by differential expression of gene following small molecule perturbation
Measurement: gene expression by L1000 assay

tin (ii) chloride 33.32 um perturbation at 48 h in HEPG2 (Carcinogenome)

Increased expression (17):
LAGE3, PEX11A, NR1H2, TLCD3A, EXOSC4, SNX11, BAD, MAP2K5, GFOD1, SPG21, PMM2, PENK, DNMT3A, SLC3A2, NUCB2, CLSTN2, RNF139

Decreased expression (22):
- S100P (S100 calcium binding protein P)
- RHOB (ras homolog family member B)
- PSMD10 (proteasome 26S subunit, non-ATPase 10)
- ENOPH1 (enolase-phosphatase 1)
- TM9SF3 (transmembrane 9 superfamily member 3)
- DNM1L (dynamin 1L)
- RPS4Y1 (ribosomal protein S4 Y-linked 1)
- ZDHHC6 (zDHHC palmitoyltransferase 6)
- ADH5 (alcohol dehydrogenase 5 (class III), chi polypeptide)
- PECR (peroxisomal trans-2-enoyl-CoA reductase)
- APOH (apolipoprotein H)
- APOA2 (apolipoprotein A2)
- PAPSS1 (3'-phosphoadenosine 5'-phosphosulfate synthase 1)
- SCCPDH (saccharopine dehydrogenase (putative))
- XPO7 (exportin 7)
- NT5C2 (5'-nucleotidase, cytosolic II)
- POLR3F (RNA polymerase III subunit F)
- YARS2 (tyrosyl-tRNA synthetase 2)
- KCTD7 (potassium channel tetramerization domain containing 7)
- TPPP (tubulin polymerization promoting protein)
- TF (transferrin)
- PADI1 (peptidyl arginine deiminase 1)
